luteolin 5280445 human GSE53180 sample 3473
Homo sapiens, Enrichr library Drug Perturbations from GEO

Study: GSE53180
Set type: genes differentially expressed after treatment with a drug or compound
Resource: http://www.ncbi.nlm.nih.gov/geo/

Up-regulated or higher (230):
ADIRF, AGR2, ANAPC11, ANTXR2, ARF4, ASNS, ATF4, ATP6V1G1, BEST1, BLVRA, BRI3, C12orf57, CAPG, CARD19, CCNI, CD55, CD63, CD99, CDK2AP1, CDK2AP2, CDKN2B, CEBPB, CEBPG, CHAC1, CHMP2A,
CLGN, COX5B, COX6A1, CSTB, CTDSP2, CTHRC1, CTSL, CUTA, CYP51A1-AS1, CYSTM1, DAD1, DHRS7, DNAJB9, DNTTIP1, DYNC1H1, EIF1, EPB41L4A-AS1, EPRS1, ERP29, FAM89B, FKBP2, FST, FTH1, FTHL17, FTL,
GAA, GABARAP, GDF15, GLRX, GNG11, GPX1, GPX4, GRB10, GRN, H1-2, H2AC19, H2AC7, H2BC10, H2BC13, H2BC17, H2BC7, H2BC9, HCFC1R1, HCN2, HERPUD1, HES7, HEXIM2, HOMER3, HOXB13, HSF1,
HSP90B1, IDH1, IER2, IER3, IGFBP6, ISCU, ISG20, ITGA1, JUND, KLHDC2, KRT10, KRTCAP2, LAMP1, LAPTM4A, LARP6, LCE1D, LGALS1, LGALS3, LTA4H, MAFG, MAGED1, MAGED2, MAGED4B, MALAT1, MANF,
MGST3, MKNK2, MRPS6, MT1A, MT1B, MT1E, MT1F, MT1G, MT1H, MT1L, MT1X, MT2A, MYL12A, NACA2, NDRG1, NEU1, NME2, NOP53, NPC1, NPC2, NUPR1, OAZ1, OCIAD2, OST4, P4HB,
PCBP1, PHGDH, PIM3, PPDPF, PRAC1, PRDX4, PRDX5, PSAT1, PTGER4P2-CDK2AP2P2, PYCR1, PYGB, QSOX1, RABAC1, REXO2, RNH1, RPL12, RPL13, RPL13A, RPL13AP3, RPL27A, RPL28, RPL36, RPL37, RPL37A, RPL38,
RPL39, RPL41, RPLP0P2, RPLP1, RPLP2, RPS11, RPS12, RPS18, RPS19, RPS21, RPS24, RPS27, RPS27L, RPS28, RPS8, RRAS, RTL8A, RTL8C, S100A11, S100A13, S100A6, S100P, SAT1, SAT2, SCARA5,
SEC13, SELENOK, SELENOS, SERF2, SH3BGRL3, SHISA3, SHMT2, SLC38A1, SLC38A2, SLC39A13, SLCO4A1, SMIM29, SNAPC2, SNHG32, SPINT2, SQLE, SQSTM1, SRPRA, SRSF5, SSR2, SSR4, SUCO, SULF2, TADA3, TAX1BP1,
TFPI2, TMBIM6, TMEM158, TMEM184B, TMEM258, TMEM59, TMSB10, TNFRSF25, TOMM7, TPT1, TRADD, TRAM1, TRIB3, TRMT112, UBA52, UBB, UBC, UBXN1, ULK1, VAT1, VEGFB, VIM, VPS28, WDR6, WIPI1,
XBP1, YIF1A, YIPF3, YJU2B, ZNF579

Down-regulated or lower (370):
TIMM13, EHD1, PPIF, SRSF7, PGAM1, NOP56, PSMA1, CCN1, PARP1, CFL1P1, ATP5MC1, HSPB1, LAMB3, NCAPG, EIF3E, PDCD6, MYOF, STRA13, RAX2, PSMB1, TMEM121, ANKK1, LDHB, RPS29, NPM1,
IFITM3, KHSRP, JPT1, CYC1, TRMT5, ISG15, SNRPG, POP7, KRT18, EIF3M, TUBB4B, TIMM9, PRDX6, POLR2L, CDK1, MET, MX1, CCT4, TNFRSF12A, FBL, CNP, H2AC20, SPATS2L, KRT7, MSH6,
IFITM4P, TFF1, CENPU, TUBB, RNASEH2A, CTNNAL1, TSPAN3, MFN2, IFIT1, NDUFS6, FARSB, TUBA4A, NDUFB9, HMGN2, LMNA, PNP, KPNB1, CCDC86, PUF60, CCT2, CDKN3, BOLA2B, RAB34, EIF4G2, EBNA1BP2,
DKC1, PSMA5, KRT19, TBCA, MZT2B, ACTG1, C1QBP, ILDR1, NDUFS8, TSPAN5, DAP3, MDH1, UBOX5, PTDSS1, RPL6, COX7C, PABPC1, PWP1, YWHAQ, EIF3C, PSMC1, RAN, CCT8, COA4, PSMG1,
PSMA3, RPL24, SRPK1, THOC3, UQCRFS1, CAPN2, ATP5F1B, SNRPB, HSD17B10, PSMA7, IFITM2, ELOC, RANBP1, HSPA8, SNRPD1, TPI1, PSMD14, GCSH, BZW2, H4C3, MRPL16, RPS4X, MGC10814, AXL, SNRPF,
UBL5, COPS5, FH, RRM1, YWHAB, PXN, RPLP0, RPS26, SEPTIN9, PPIA, MIF, SLBP, GMPS, PDCD5, HNRNPM, TXNDC17, MRPL18, RECQL4, PTTG1, PDHA1, TKT, ECI2, APRT, SRSF3, PSMA2,
ERH, NUP62, DTYMK, VCL, LDHA, TPI1P2, HYPK, PGK1, SCRIB, CSE1L, NDUFA8, S100A2, MCM7, MTHFD1, NDUFS5, ATP5MG, ATP5PB, CMSS1, G0S2, MRPS25, PPIL1, EIF4A1, MCM3, MRPL58, CDCA5,
RAB5IF, NCOR2, ATP5MF, LAS1L, ATP5F1A, GAPDH, CD59, TYMS, H3C13, TUBA1C, KPNA2, IFITM1, AHCY, TUBA3D, MAT2A, TCP1, DRAP1, ANXA5, ATP5PF, STMN1, DBI, GMNN, HNRNPA1L2, SCARB1, EFTUD2,
MACROH2A1, TUBB6, NUP205, CYB5A, TOMM5, BOLA3, SOD1, BIRC5, GTF3C6, EIF3A, MRPL21, DNAJC9, MRPL14, PHB2, RPL35A, CCT7, HNRNPA1, PSMA6, GSTP1, PCNA, HNRNPA2B1, CCT6A, ANXA2, NXT1, ATP5PO,
SNRPE, PAICS, SLC25A3, CEBPA, ACTN1, NOP16, SPAG5, NOP58, CHCHD2, SLIRP, PABPC3, RPL11, SLC35E4, LOC644936, SELENOH, P2RY2, DNAJA1, CAV1, PODXL, TXNL1, HSP90AA4P, TMEM14B, DYNLL1, FGFBP1, H3-5,
EEF1B2, CLTC, RPL10A, UBE2T, NME1, H2AZ1, PLAT, PPP1CC, LOC100505502, HNRNPA3, INHBB, H4C13, RPL35, TIMM8B, HAT1, TRBV5-4, PHLDA2, NDUFAF8, ENO1, TFRC, RPL22L1, EIF3K, UBE2E3, HSP90AA1, C11ORF48,
MRPS12, TUBA1B, ZWINT, EIF6, DKK1, MRPL32, ALDH1A3, PSMD1, FSTL1, COTL1, UBE2S, ILF2, IFI27, DDX39A, KLC3, NDUFB4, H3-3A, CTPS1, AP3S1, DCTPP1, PA2G4, HPRT1, HMGB2, SNRPC, RPS25,
CDC45, MRPL20, HSP90AB1, COL6A1, BOP1, MRPL55, RPL3, PPA1, ODC1, ANXA2P1, SSRP1, H4C2, CDK4, TMEM106C, THOP1, PLS3, H3-4, HSPE1, FHL2, MRPL13, GEMIN6, HSPD1, RBM8A, CCT5, GGCT,
SLC25A5, H2AC14, TK1, COPS6, ATP5MC3, DUT, XRCC6, CDH11, PHF19, PSMB4, GINS2, GGT6, SUB1, PFKP, DDX1, TUBA1A, KRT81, RFC4, S100A10, FAU, MRPL47, COX16, RGS2, CCT3, PTMA,
TMX1, TUBB3, H2AX, FABP5, TMEM70, MCM6, MYO1C, NUCLEOLIN, PLAU, MGLL, AURKAIP1, EIF4A3, EDARADD, PSME2, VDAC2, HMGN2P46, OAS3, SRSF2, H3C2, RFC5
